Organism: Homo sapiens
Source: Harmonizome dataset Tahoe Therapeutics Tahoe 100M Perturbation Atlas
Set type: drug perturbation
Association: gene-drug perturbation associations by differential expression of gene following drug perturbation
Measurement: gene expression by RNA-seq

Increased expression (100):
GAPDH, RPS12, RPS6, HSP90B1, PTMA, RPL37A, RPS3, RPS8, HSP90AB1, TMSB10, RPL11, RPL13A, RPLP1, SET, RPL35, ACTG1, SRRM2, RPS29, RPLP2, HNRNPH1, LOC112694756, EEF1G, RPS13, IFI6, VIM,
PABPC1, RPL3, EEF2, NAP1L1, RPS19, RPL26, RPS11, HNRNPU, LDHA, RPL7A, HSP90AA1, RPS27, RPS17, RPS27A, APLP2, RPL28, RPS5, RPL19, RPL12, RACK1, RPL36, HNRNPA1, PNN, HNRNPA2B1, RPL18,
RPS10, FAM162A, RPS15, YBX1, DNAJC5, RPL9, PKM, RPL31, RPL23, ENO1, NONO, UBR5, RPS4X, SPTBN1, TPI1, NPM1, B2M, DST, RPL32, RPL4, RPS15A, EIF3A, RPL37, RPS23, MYH9,
RPL34, HILPDA, PCM1, PNISR, BNIP3, RPL5, CCDC88A, RPLP0, MAP1LC3B, MKI67, TPT1, YWHAB, SMC1A, PPP1R15A, FTL, SUPT16H, RPS2, MYL6, RPS25, RPL7, RPL8, GOLGA4, RPS21, EIF4G2, DDX41

Decreased expression (100):
ERBB4 TENM3 RAD51B SLIT2 CTNNA3 CTNNA2 NPAS3 NR5A2 TOX NEBL IMMP2L SEMA3D BACH2 ADGRG6 APBB2 ARHGAP32 CADM2 CELF2 PRICKLE1 TTC28 RERE CCSER1 GNB1 GBE1 SHROOM3
EIF4G3 MCTP1 ZFAND3 TBC1D32 UBE2V1 SCD CDH18 LRBA MTHFD1L SOX5 PKP4 TOM1L2 ATP9A PNPT1 PDE3B KPNB1 ACACA PCNX4 LDLRAD3 BNC2 PARD3 IARS1 NF1 NRG1 CSE1L
RABGAP1L DENND1A TCF20 TCF12 GAB2 ARB2A SOX2 MLIP VCL ZBTB20 AFG2A ATP11A EMP1 VMP1 SMARCAD1 TRAF3 TAS2R14 PLEKHB2 PRH1 ZNF721 HMGA1 KCNH5 SUGCT VTI1A AUTS2
CAMKMT SS18L1 RPTOR DNAH14 PUM1 IGF2BP3 LRPPRC OLA1 TMCC1 NT5C2 QSER1 OSBPL10 DHRSX STRN3 ZMYM4 ADARB1 ALDH7A1 METTL2B AFG1L RAB10 PCNX1 PALS2 ITSN1 ZNF609 AKAP6

Gene set: Minodronic acid_C-33 A
Minodronic acid perturbation in C-33 A cell line (Tahoe Therapeutics)
